Organism: Homo sapiens
Source: Enrichr library LINCS L1000 Chem Pert
Set type: genes differentially expressed after treatment with a drug or compound
Resource: https://clue.io/

Up-regulated or higher (114):
CD36, LILRB3, TCTN1, ANKRD12, TEAD3, PSMD10, HUS1, FSD1, ATP8B2, LAMP2, ITGA4, HACL2, MPP3, PLPBP, COPS8, SYTL2, APLNR, PLCE1, DNAJB2, THAP1, HSPA1L, UCP3, DPT, GCLC, IPPK,
CPD, CIZ1, NASP, MTHFD2, ADCYAP1, UMPS, PRB1, COPS7B, ALDH1L1, KCND2, ABR, ITPR1, MAPK1IP1L, ISG20L2, CEP76, KCNMA1, IGHM, ACD, HUNK, FERMT2, CBLL1, PTPRC, CMAS, TAF4, TAFAZZIN,
FBXO21, ALG12, ZNF451, KCTD7, CA3, DMWD, CDKN2D, SLC27A3, HAVCR1, PKP3, MEAK7, ADAMTS7, CYP2W1, CDV3, P2RY2, HEATR1, CD3E, COPZ2, KIAA0319L, ACTL7A, TBC1D9B, ABCF2, TIMP3, NRXN2, ABHD6,
CYLD, C2CD5, SFRP1, CYP2E1, LAP3, PPFIBP2, H2BC8, COIL, OGFRL1, MPZL1, DDX31, MTCL1, CCKBR, PRR14, FRMPD4, ETV2, TRIM13, KCNA1, ZNF407, ATP6V0A1, DTNA, EDEM1, ZKSCAN4, ALDH1A2, AP2S1,
FZD9, DNMT1, RGS9, PXN, FAM149B1, PPIA, NR3C1, AKAP13, MVB12B, BTF3P11, TAX1BP1, KCNK5, ADH5, ECPAS

Down-regulated or lower (102):
- ERN1 (endoplasmic reticulum to nucleus signaling 1)
- ATXN7L1 (ataxin 7 like 1)
- PIN1 (peptidylprolyl cis/trans isomerase, NIMA-interacting 1)
- GABRA4 (gamma-aminobutyric acid type A receptor subunit alpha4)
- CYP1A1 (cytochrome P450 family 1 subfamily A member 1)
- EXTL1 (exostosin like glycosyltransferase 1)
- EVL (Enah/Vasp-like)
- FERMT2 (FERM domain containing kindlin 2)
- HMG20B (high mobility group 20B)
- CLDN7 (claudin 7)
- ATP4A (ATPase H+/K+ transporting subunit alpha)
- COG7 (component of oligomeric golgi complex 7)
- DIMT1 (DIM1 rRNA methyltransferase and ribosome maturation factor)
- C9 (complement C9)
- HSD17B12 (hydroxysteroid 17-beta dehydrogenase 12)
- CNOT8 (CCR4-NOT transcription complex subunit 8)
- MACF1 (microtubule actin crosslinking factor 1)
- ICMT (isoprenylcysteine carboxyl methyltransferase)
- ESRP2 (epithelial splicing regulatory protein 2)
- ARL6IP4 (ARF like GTPase 6 interacting protein 4)
- CEP135 (centrosomal protein 135)
- BNC1 (basonuclin zinc finger protein 1)
- QTMAN (queuosine-tRNA mannosyltransferase)
- SOX11 (SRY-box transcription factor 11)
- ARF1 (ARF GTPase 1)
- PDHX (pyruvate dehydrogenase complex component X)
- BTG3 (BTG anti-proliferation factor 3)
- NRAS (NRAS proto-oncogene, GTPase)
- XBP1 (X-box binding protein 1)
- SINHCAF (SIN3-HDAC complex associated factor)
- GATA3 (GATA binding protein 3)
- GFRA2 (GDNF family receptor alpha 2)
- QTGAL (queuosine-tRNA galactosyltransferase)
- TSR3 (TSR3 ribosome maturation factor)
- CD24 (CD24 molecule)
- BRCA2 (BRCA2 DNA repair associated)
- APEH (acylaminoacyl-peptide hydrolase)
- BCLAF1 (BCL2 associated transcription factor 1)
- CDC73 (cell division cycle 73)
- TNFRSF4 (TNF receptor superfamily member 4)
- CREBBP (CREB binding lysine acetyltransferase)
- APOC4 (apolipoprotein C4)
- HTATSF1 (HIV-1 Tat specific factor 1)
- ELAC2 (elaC ribonuclease Z 2)
- HLA-DPA1 (major histocompatibility complex, class II, DP alpha 1)
- ATP5PO (ATP synthase peripheral stalk subunit OSCP)
- EIF1AX (eukaryotic translation initiation factor 1A X-linked)
- GAPDH (glyceraldehyde-3-phosphate dehydrogenase)
- CRHR1 (corticotropin releasing hormone receptor 1)
- BCR (BCR activator of RhoGEF and GTPase)
- ATP6V1D (ATPase H+ transporting V1 subunit D)
- LOC100499177
- CYP3A43 (cytochrome P450 family 3 subfamily A member 43)
- SMNDC1 (survival motor neuron domain containing 1)
- ASGR2 (asialoglycoprotein receptor 2)
- RBMS1 (RNA binding motif single stranded interacting protein 1)
- ABLIM1 (actin binding LIM protein 1)
- BMP3 (bone morphogenetic protein 3)
- CDK1 (cyclin dependent kinase 1)
- KAT6A (lysine acetyltransferase 6A)
- ATP7A (ATPase copper transporting alpha)
- CSNK1A1 (casein kinase 1 alpha 1)
- RAI14 (retinoic acid induced 14)
- EGR1 (early growth response 1)
- FADS3 (fatty acid desaturase 3)
- GM2A (ganglioside GM2 activator)
- COL1A1 (collagen type I alpha 1 chain)
- CDK6 (cyclin dependent kinase 6)
- GOLGA7 (golgin A7)
- TBP (TATA-box binding protein)
- ARHGAP28 (Rho GTPase activating protein 28)
- LPGAT1 (lysophosphatidylglycerol acyltransferase 1)
- CHAT (choline O-acetyltransferase)
- CEACAM3 (CEA cell adhesion molecule 3)
- EHD1 (EH domain containing 1)
- GUK1 (guanylate kinase 1)
- FBXO9 (F-box protein 9)
- MBNL1 (muscleblind like splicing regulator 1)
- HADHB (hydroxyacyl-CoA dehydrogenase trifunctional multienzyme complex subunit beta)
- ANGPT2 (angiopoietin 2)
- DLGAP1 (DLG associated protein 1)
- AOAH (acyloxyacyl hydrolase)
- CD68 (CD68 molecule)
- EFCAB14 (EF-hand calcium binding domain 14)
- CACNB1 (calcium voltage-gated channel auxiliary subunit beta 1)
- CXCR3 (C-X-C motif chemokine receptor 3)
- ETV6 (ETS variant transcription factor 6)
- FGA (fibrinogen alpha chain)
- FAM13A (family with sequence similarity 13 member A)
- DEPDC5 (DEP domain containing 5, GATOR1 subcomplex subunit)
- PPARG (peroxisome proliferator activated receptor gamma)
- CSPG5 (chondroitin sulfate proteoglycan 5)
- FOXA2 (forkhead box A2)
- IFNA2 (interferon alpha 2)
- ADRB3 (adrenoceptor beta 3)
- ZNF451 (zinc finger protein 451)
- CRB1 (crumbs cell polarity complex component 1)
- SLC35F6 (solute carrier family 35 member F6)
- HAND2 (heart and neural crest derivatives expressed 2)
- SPEN (spen family transcriptional repressor)
- PRKACA (protein kinase cAMP-activated catalytic subunit alpha)
- DPP6 (dipeptidyl peptidase like 6)

Set: CPC006 U937 6H-importazole-60.0
